# C9ORF96 knockdown 96h HCC515

Organism: Homo sapiens
Source: Enrichr library L1000 Kinase and GPCR Perturbations
Set type: genes differentially expressed after knockdown, knockout, mutation or overexpression of the named gene
Resource: https://clue.io/

Up-regulated or higher (300):
ZSCAN31, ZNF696, TECPR2, RPLP2, CRK, CCZ1B, FLCN, TRAV8-3, UPF1, MAP3K13, KANK2, PDGFRL, RNF4, PRICKLE3, GRB10, CCN4, FDPS, CHRNB2, TRMT44, CTBP2, LOC202181, ANP32A-IT1, DHX34, FGF8, NCKIPSD,
MCAM, GARNL3, MBD1, GPR37L1, SPOUT1, ADAMTS13, CTIF, ASS1, MCPH1, RFXAP, GTF3C4, BAZ1B, APBB3, OPRM1, SHH, ITGB8, PSMC4, TTLL5, CLIC4, ZMYND8, NELFA, CADM4, EHBP1, ASMT, MC5R,
LINC01558, TNKS, OGFRL1, NUDT7, CYLC1, CEP43, RHEB, RGS14, MS4A1, VPS53, SLC12A4, OR3A2, MAPK4, EPB41L4A, ITPK1, ZFY, PDCD6, AXIN1, CPT1A, MAU2, CNOT8, RSU1, PSG11, FCHSD2, SIRT5,
KCNB2, GPR176, CLCC1, RRP8, METTL25B, EFCC1, SESN1, FGF22, HS3ST1, LOC57399, FAM149B1, SNAPC3, MRPL16, SP2, SPACA9, CDKL2, SLC35A2, CBX3, PCOLCE2, POU4F1, GABRG2, TEDAR, PPARA, MYEF2, CACNA1B,
RAB2A, LRRC37A3, PYROXD1, ATP2B3, ZNRF4, HUWE1, TXNL1, TBC1D30, B3GALT5, PTPRA, TRMT9B, CEP170B, TUBB4A, NXF2, TAPBP, APAF1, SMG7-AS1, KIR2DL2, ABLIM1, HOXD12, SIPA1L1, CLCN5, RAB40A, CITED1, TUFT1,
MOCS3, CYP51A1, CACNA2D1, SIRT3, ARL4D, ABCA2, FPGT, GCNT4, MATN4, GLP2R, MSH3, HOXD13, MLL4, IL16, NDUFA3, FIRRM, RSL24D1, CFAP43, PPIAL4A, OR7E14P, RPL23AP53, SCARB1, DBH, NPR2, KAZN,
PLOD3, LYN, PFKFB3, TMEM144, GRIK2, ZNF770, AVIL, WARS2, ARSD, MRPL44, CBX8, TRIM46, SLC13A1, SLC20A2, SPAG11A, HSD17B7, EIF3K, CCDC121, DBP, RBMS2, HEMK1, P3H4, RBM41, CPLX2, AGTR2,
RXRG, GADD45GIP1, IFITM1, ICA1, BET1, XKR8, SBNO1, LPIN1, CD59, SPATA31C2, TEX13A, CRHR2, DUSP8, DCUN1D4, TINAGL1, MTNAP1, TOP6BL, HERC2P3, FAS, ROCK1, MAPK9, IL6R, FOXL1, HOXB9, SCMH1,
TMEM184B, ALDOA, MRPS11, HEXA, ZNF682, CFLAR, CHM, RAD52, RPL10, LSP1, ARAP1, ZNF440, CDK16, HMGCR, MYO1B, RCOR1, CCS, DNAAF11, CEBPZ, BTN1A1, DYNC2I1, GAS8-AS1, NKX6-1, XYLB, SOX14,
TUBGCP2, ZNF862, INSIG1, HYAL4, NUP43, TRPC5, CASZ1, SHCBP1L, GZMB, FGF18, PRB4, LRRC3, GCA, RBBP9, F2RL3, SACK1E, MTMR8, MLANA, KPTN, FSCN2, OTUD7B, FBXW11, DDHD2, RHD, RABEP1,
STIP1, EDDM3A, ABHD18, PRUNE1, MRTFA, LINC00260, RAB6A, TMEM165, TRPV5, CARF, AARSD1, MYH4, CIDEA, TYW2, SPIDR, RIMS1, CST6, ADRA1B, CANT1, ZNF814, NME5, EIF3E, EPCIP, KRT36, LOC257152,
HOXA5, HLA-DRB4, PTPRD, POLR3F, SLC38A10, SEC31A, BNIP3L, ZNF391, PRSS23, PTPN21, TLX2, TBC1D22B, CLSPN, DMP1, HPS1, TYK2, ZNF236, TBL1Y, PCYT2, MACO1, SAFB2, DEFB126, YY2, DOCK5, NPHP1

Down-regulated or lower (300):
AAMP, AANAT, ABCB8, ABCB9, ABCG4, ABI2, ACRV1, ADRB3, ANGEL2, AOPEP, AP3B2, AP4S1, ARHGAP6, ARHGDIG, ARHGEF28, ARMC6, ARSA, ATG16L1, ATOH1, BDKRB2, BMP8A, BST1, BTG3, C2, C2CD5,
CACNA1G, CACYBP, CAMTA1, CARD9, CBX2, CCDC68, CCDC7, CCDC85B, CCDC93, CD226, CD300C, CD44, CD6, CDH16, CDKL3, CETN1, CHAF1A, CHMP1B, CHRNB1, CKLF, CLEC1B, CLEC4M, CLPP, CNGB1, CSF3,
CSN3, CTSE, CYP3A4, CYP4F2, DAD1, DDIT3, DDX47, DGCR5, DGKQ, DHRS3, DNAH17, DNAJA3, DNAJC8, DPEP3, DRD2, DYNC1LI2, DZIP1, EDC3, EEF1G, EFNB1, ELAC2, ELOVL2, ERICH1, F10, F12,
F2RL2, FANCC, FBXO41, FBXO42, FBXO9, FEZ2, FGFR1, FLRT1, FOLR3, FOXJ2, FXR2, GABRD, GCM1, GLB1L, GLG1, GP9, GPR35, GPR63, GRIK1, GSG1, GTSE1, H1-3, H2BC3, H3C6, HAB1,
HAUS2, HECW1, HIF1A, HIPK1, HOXA4, HOXC11, HOXC5, HRH3, HTR1B, IBA57, IER2, IKZF1, IL12RB1, IL22, IL36A, IL7, IMMT, INTS7, IQSEC3, IRAK4, JAK2, JUN, KCNA3, KCNC2, KCNC4,
KCNJ4, KCNQ1, KDM7A, KLHL28, KRT75, KRT76, KRT83, LCK, LFNG, LINC01565, LINC01963, LIPC, LMF2, LOC100286895, LOC100294145, LRCH1, LRCH3, LRRC41, MAN1A2, MAP3K19, MARS1, MED9, MFSD11, MLF2, MLN,
MON2, MRNIP, MRPL11, MT1G, MTNR1B, MUM1, MUTYH, MYO1A, MYO7B, NDOR1, NEUROD4, NFATC2IP, NHLH1, NKX2-5, NOL4, NPC1L1, NPHS1, NPPA, NRF1, NRP1, NSD3, OPRD1, OR1D2, OR1F1, PART1,
PCDHGA9, PCDHGC3, PCLAF, PDCD1LG2, PDE1C, PDIA6, PF4, PGK2, PHLPP2, PIWIL2, PLA2G3, PLEK, PLSCR1, POU2F3, POU3F1, PPM1G, PRDM2, PRL, PRPS1L1, PRPSAP2, PRRG2, PSD, PSMD13, PVT1, RARA,
RASA3, RASIP1, RBM5, RBM6, RETREG2, RGN, RIT2, RNF122, RNPEPL1, RPGRIP1, RPL27, RPL32, RPL35, RPL9, RPS15A, RPS29, RRP15, SAC3D1, SAGE1, SAP130, SBF1, SCAF4, SCLY, SCNN1D, SEC22A,
SEMA4C, SENP3, SETD4, SFMBT1, SH3TC2, SHBG, SHPK, SIGLEC7, SIRT6, SIVA1, SLC24A2, SLC35A1, SLITRK2, SMAD6, SMTN, SNAI1, SND1-IT1, SOAT2, SOCS3, SOX2, SOX21, SPP2, SRSF10, SSX5, STAMBPL1,
STEAP3, SUZ12, SYNM, SYT12, TCP10L3, TEKT2, TFAP4, TFEB, THAP10, THAP4, TIGAR, TIMELESS, TIMM44, TLL2, TMCO1, TMEM121, TMEM74B, TMF1, TOR1A, TP53TG1, TPO, TPRKB, TPT1, TRAPPC3, TREH,
TRIM14, TRIM62, TRPV2, TSPAN7, TSPY1, TUBAL3, UBAC1, UBE3C, UNC50, UNG, USB1, USP39, VCAN, VENTX, WNT16, ZBTB39, ZC3H15, ZDHHC17, ZFP37, ZFYVE16, ZMYM3, ZNF208, ZNF280D, ZNF510, ZNF7
